# NPPB

Organism: Homo sapiens
Source: Harmonizome dataset LINCS L1000 CMAP CRISPR Knockout Consensus Signatures
Set type: gene perturbation
Association: gene-gene associations by differential expression of gene A following perturbation of gene B
Measurement: gene expression by L1000 assay

natriuretic peptide B. This gene is a member of the natriuretic peptide family and encodes a secreted protein which functions as a cardiac hormone. The protein undergoes two cleavage events, one within the cell and a second after secretion into the blood. The protein's biological actions include natriuresis, diuresis, vasorelaxation, inhibition of renin and aldosterone secretion, and a key role in cardiovascular homeostasis. A high concentration of this protein in the bloodstream is indicative of heart failure. The protein also acts as an antimicrobial peptide with antibacterial and antifungal activity. Mutations in this gene have been associated with postmenopausal osteoporosis. [provided by RefSeq, Nov 2014] (NCBI Entrez Gene Database, 4879)

Increased expression (249):
MAGEA3, MEF2C, KRT19, ALDH1A3, S100A7, MAGEA12, CHST11, DMTF1, TAF9B, XPO7, NPR3, ODC1, PRR7, COBL, KLK11, SFRP4, SPRR3, FMO2, BAMBI, STEAP1, SOX10, CDC20, IGLL1, RAB5C, POLE2,
ALDH3B2, COG7, MGP, SMCO4, ASCL1, KDM5D, CLDN7, AEBP1, EPCAM, CLMN, LCN2, PROM1, KLF2, MYH10, PLK1, YWHAZ, SYNE3, IMPA2, S100A8, CRABP2, B4GALT6, USP9Y, EIF1AY, POLR3G, GLUL,
SNRPD3, FLI1, TCTA, CSRP2, RNF130, NKX3-1, CCN2, ANKS1B, ANOS1, SEPHS1, SLC35F2, FABP5, LAMP3, DERA, DNTT, GABRP, SRSF7, ZNF232, SMC6, TRPV2, CHST15, MAL, SFTPB, CALCA, QRSL1,
CLDN8, TMPRSS11E, E2F2, SH3BGRL3, TAF10, PBX3, CHPT1, JADE3, ARPC1A, LYN, KRT14, PODXL, SERPINB4, ANGPT1, DSP, PDAP1, LGALS13, RBM12B, HOXC10, IFI16, MUC4, HAS2, FMO3, TDRD3, ZC3H4,
ADD3, VPREB1, HAT1, LIG4, ADAM10, ERG, FIRRM, LAPTM5, KLF4, H1-10, RPAIN, RIPK4, POLR2J, GTF2H4, SNX10, POLG2, CHEK1, SPINK2, MSN, SRSF6, HERC5, SMAGP, VPS28, HNRNPH3, KLK10,
TTC17, RGS10, CAPG, ARHGEF18, FKBP5, ACYP1, FMO1, MIA, LEFTY1, RNF141, LAMP1, HPCAL1, RHCG, LMNB1, P2RX5, SLC26A2, NKX2-1, GNA13, YWHAH, UBE2S, MAP7, CTSK, WEE1, MAGEA1, DHTKD1,
DDIT3, HMGN2, CEP70, NR1H2, DDX3Y, HMGB2, SYT17, DNMT3B, KLK13, ATP6V1C1, SKA1, KLK12, GUCY1A1, NCBP2, CAPZB, VNN1, SET, MAPK1IP1L, TIA1, ZBED8, FXYD6, AMACR, EIF3F, PFKP, PRKCB,
EXOC5, PSMF1, NUDT3, PXDN, YME1L1, GAL, NOL12, CLIC3, SLPI, FABP7, PSMC3IP, NUDT21, SOX4, CEP192, BLM, S100A10, ID3, SCNN1B, SFTPC, SF3A1, APH1A, ZC3HAV1, LAPTM4A, KLF6, NEBL,
PALLD, HIP1, KRT5, PPID, SLC1A1, PPFIBP1, KRT16, KLHL24, LTA4H, TPTE, ENOPH1, GLOD4, APBB1IP, MTPAP, HPS4, BSCL2, CYB561, ADRA2A, PAPSS2, TBC1D31, YWHAQ, CPT1A, CCK, CDK5RAP2, FANCE,
CTBP2, SAV1, DBF4, VTCN1, CSRP3, MALL, MZB1, MMP7, MPHOSPH6, USP6NL, PRKD3, CFAP20, DUS4L, RCAN1, SLITRK5, BSPRY, SNX17, FOSL1, UBASH3A, RNF167, ARPC1B, CIAO3, XRCC6, KIF18A

Decreased expression (250):
TGFBI RTN2 PCNA LYZ GRB7 CLPX COL4A5 AGT CADM1 SELENOP AKR1C3 FILIP1L RNASE1 CHGB C3 DLK1 SLC30A1 LAMA5 TUBA4A SIK1 FBN2 AMIGO2 CA2 MFAP5 PCP4
TOB1 CCND2 PHACTR2 CA12 TXNDC9 MANSC1 CFH GBE1 ADAM9 XIC CST3 PTK2 AGRN AGR2 CFB TIMP3 SLC12A2 ZFAND6 DKK3 COL6A3 DMD RAB32 MIR22HG CLU AKR1C1
PLIN2 GPX2 IFI44L AGTR1 KRT23 THBS4 P4HTM GJA1 MMD DLD ALOX5 TESC SEMA3F CYFIP2 SAMSN1 LGALS3BP VEGFA RCAN2 ARID4B LPAR1 ASS1 DSE FRY DUSP3 SLN
QKI TNFAIP2 EPS8 SOX9 CXCL10 SEC23A SEPTIN10 TGFBR3 CXCL14 F13A1 PLTP COL15A1 ACYP2 RBM47 MLLT11 TFPI2 GCA KRT7 SNX7 ASPH HSPB7 TSPAN7 UCP2 PFDN4 PDGFD
PLAGL1 FOLR2 SRGN ATP2B1 MNDA ABCC3 HAL SCG5 CREG1 MS4A6A CD320 MELK PLOD2 HBD IFI6 KANK1 MSRB1 CXCL11 AKR1C2 PPM1B MAN2A1 CHI3L1 SLC25A46 PCLAF REC8
DNAJB9 TIMM9 TENT5A PLCB1 SORBS1 SYBU DHDDS SLC75A1 PEG3 UGDH STAB1 PTGS1 ITM2A S100P AQP3 NCKAP1 RBPMS MAF BTG2 DST IL18 NEO1 DACH1 ALDH7A1 BCAT2
TRAPPC3 SEMA3C TNFAIP8 DES ID2 MAP3K8 MYBPC1 TYMS HEPH ANXA4 PUDP CYBB NIBAN1 MS4A3 CPB1 GRIA2 CHPF2 UBE3C GRAMD2B ARPP19 GRN SDC2 AGL PTP4A3 DUSP5
NEDD9 SMARCD3 PBX1 DMXL2 FGFR3 TBX3 LORICRIN TGFB1I1 PKM COXFA4 GAREM1 VPS13C SEC24A SAR1B COMMD8 GATM LTBP1 CILP QPRT DPP8 LAMB2 LDB3 MT1M RNPS1 CKMT2
SERPINF1 TMED7 CAPZA2 ITPRID2 MMP9 HPGD STX4 DCPH1 ABCD3 ARG1 C1S REG1A CNIH1 IL33 TIMM17A ABCA1 F5 UBR4 SEZ6L2 MPO HSD17B2 IFITM1 GLS BEX3 DSC1
CD74 ECI1 TIMP1 RERE BASP1 TSPAN4 ATG4B MECOM ARAP3 SMC1A RTN1 KCTD14 IFNGR1 A2M PGRMC2 GSTT1 CALR FMOD APOH MAEA EMID1 SULT1C2 CP PDIA4 CDC42EP4

Link: https://ncbi.nlm.nih.gov/gene/4879
